Organism: Homo sapiens
Source: Enrichr library RNAseq Automatic GEO Signatures Human
Set type: genes differentially expressed between conditions of a GEO RNA-seq study

Up-regulated or higher (249):
PITX1, TXNRD1, ZNF667, PSG6, TRIM55, CCDC9B, ALPG, RHOBTB1, CCRL2, ASAH1, CD68, GKN2, MBD3L2, LAMA3, CD70, PKD1L2, BP-21264C1.1, SPARC, PEG3, HSD17B11, KDM5D, BDNF, ANKRD20A9P, NEK9, TM4SF4,
CTTN, TRIM48, MANBA, ZNF717, TMEM52B, ECM1, CTB-25J19.1, SNX18P26, NBEAP3, BIRC7, SEC23A, MBD3L3, PRAMEF5, LEUTX, SLC6A17, CPPED1, CCR1, SNX18P12, USP9Y, KCNE4, PLAC8, NEURL1, HOXA10, AC027612.6, HOXC13,
DUXAP8, CCDC81, NABP1, SPP1, TGM2, UTY, RABAC1, CT476828.20, HOXC8, NTN4, TMBIM1, XRCC4, PRAMEF14, TMSB4Y, PCYT1A, ANXA4, FTH1, SAT1, ZG16B, TNFRSF9, INPP4B, DSP, SLC16A3, TNF, TSEN34,
RP11-597A11.4, PRCP, ERO1A, PSG2, GSTM5, HOXA11, VMP1, NEU1, PSG3, EIF1AY, TYK2, HOXB13, DDX3Y, ZFY, BHLHE40, CCS, PSG4, FPGT, UGCG, CLN3, AGFG2, GPRC5A, F2RL2, VDR, GSG1,
CDKN1A, HOXC6, LLNLR-285B5.1, LAMP1, ADAM9, HOXC4, DGLUCY, POC1B, SUGCT, HOXA9, RWDD2B, DLX4, EMP1, PPP1R3C, CSDC2, MS4A4A, ACSM3, ACSL5, TDO2, OSGIN1, LACTB, ELOB, S100A2, B2M, GRN,
FGF11, RNASEK, MYLK3, NEURL3, MITF, CLEC11A, SLC20A2, DUXAP9, SERPINB7, RFTN1, B3GALNT2P1, ANKRD2, MOSPD1, PSG1, PSG5, TGFB1, TP53TG3D, KRT80, CSRP1, ITGAV, GPD1L, LRP10, CPNE5, GM2A, FOS,
ARHGEF3, KREMEN2, HOXC11, AL589743.1, PSG7, PRAC2, TNIP1, MPG, LGALS8, CRYGC, FOLR3, CTSO, ACTN4, HOXD1, ABCG1, TEKT4P2, NUPR1, RP5-860F19.8, HLA-B, HOXD3, F2RL1, FHL2, RP11-241F15.1, PSG10P, PLP2,
ITGA11, IL32, FOSB, SUSD5, LPIN3, AMIGO2, MTUS1, RETSAT, FAM110B, ATP8B1, STING1, PSG8, MR1, KCNJ16, RFPL4A, TRPV2, GYS1, C12orf75, SPATS1, NXPH3, TXLNGY, HOXC9, MAP9, PDE8A, RP11-329A14.1,
PI3, PSG11, CTSF, TRABD2A, RP11-109L13.1, RP11-515E23.1, RP11-794P6.2, HOXD8, COL3A1, SAA1, MYOC, ANXA6, MROH1, PRAMEF2, TSPAN10, IVL, HOXB4, RPS4Y1, ISG15, ARL14, PSG9, LGALS3, ABCG2, GSX2, TM4SF1,
PRKAG2, PRAMEF8, SMARCB1, HOXC10, ADAMTS1, MYL12B, OLR1, SNX18P13, MS4A6E, ADAMTSL5, ETHE1, KRT75, RAB32, NLGN4Y, F2R, EDEM2, OR2I1, IRAG1, TMEM178A, PVR, RFPL4AL1, EXTL1, DCSTAMP, ERAP2

Down-regulated or lower (250):
SLC13A3, CABIN1, RRM1, RBL1, KIF4A, UBE2C, ILF3, ANGEL2, RP11-382A20.3, MCM10, GIGYF1, SRCAP, RAD51AP1, HNRNPU, MARCKSL1, HMGN2, GALNT17, SACS, MMP11, FUS, ZNF90, TENM3, NUDT21, DHX9, ZNF431,
VANGL2, ZNF532, ZNF680, PTBP2, TOP2A, SMC1A, CKAP2L, NUDT10, ZNF273, CCDC138, GON4L, ZC3H13, CENPF, ECT2, SETD5, TPR, TCF7L2, XKR6, CAPRIN1, NKTR, MKI67, HNRNPD, SMG7, EIF1AX, CCNA2,
SALL4, NR6A1, YLPM1, POGK, LCMT2, TCERG1, UBA2, H3-3A, IREB2, STIL, ZNF678, PUM1, EXOSC8, TSPAN11, MCM7, ARHGEF11, HDAC2, ENAH, LIN28A, TEAD2, CDC6, CDC20P1, BRD7, DDX39B, RERE,
SNRPE, BCAT1, CENPQ, NUCKS1, NSD2, PRPF40A, CEP350, ABLIM1, DCP2, CTCF, LMNB1, GSTK1, ZNF154, ARID1A, FSCN1, SMC3, CHD1, MASTL, ENPP4, BIN1, SKI, RTKN2, ORC1, PDE7A, WBP11,
SRSF1, PHF3, CCDC14, SECISBP2, NDN, ATP1B2, TMPO, EPDR1, FANCI, CDO1, FEM1B, PDS5B, ARID2, UTRN, ADGRA3, HNRNPH1, NASP, PRKD3, MYCN, RNF220, ZNF43, ZNF721, KIF14, CKAP5, PRUNE2,
TUSC1, TRIM71, PTER, ILF2, MCM8, MTMR9LP, YBX1, SPEN, LARGE1, TRIM59, DIAPH2, CHRM3, SRSF10, SUMO2, PKD1P5, CENPU, SASS6, SRP9, ZNF426, AASS, CEP85, BTF3L4, THRAP3, SEPTIN10, KNTC1,
PSIP1, RBBP7, MIDN, CDK5RAP2, CLSPN, SPINK5, ZNF423, SYNCRIP, RP11-1070B7.3, SIN3A, SUMO3, ZMYM2, TLE1, PLK1, TNPO1, CECR2, SMC4, ANP32A, ACVR2B, TCF3, RBM8A, DLGAP5, TSTD1, FAM184A, HMGB1,
PRRC2C, RPRD2, TPX2, DEK, ANP32E, SINHCAF, MAP10, DNTTIP2, PLK4, ITGA7, CTSZ, PELI1, SRRM2, DCBLD2, HDGF, MIS18BP1, AP1S2, SCG5, KDM1A, H3P6, MDC1, NUP133, ZNF502, DTL, HNRNPA1,
RBMX, RAD51, RNF138, MAST4, RP11-1070B7.2, TTK, LBR, ARHGAP32, ZIC2, KIF11, HNRNPDL, IPO9, CCNB1IP1, IKZF4, SMARCC1, G2E3, RBBP4, NPIPB15, DDX20, ZNF724, SUPT16H, ARHGAP19, DEPDC1, CASP8AP2, LMO4,
MAD2L1, ZNF107, HAUS6, RPL3P4, TRIM33, USP1, MRFAP1L1, NSA2, RIF1, AP000347.2, CENPV, KIF15, ZFP69, ZNF334, CSDE1, PCYT1B, IGF2BP1, CDC7, ZNF195, TMEM98, TNRC6A, FOXP1, RUMY3, SP4, POGZ

Gene list: Mswi Smarcb1 Smarcb1-Null Settings GSE124903 4
Study: GSE124903
